# BRD-U43867373_-666_MCF7_24.0_h_10.0_um

Organism: Homo sapiens
Source: Harmonizome dataset LINCS L1000 CMAP Signatures of Differentially Expressed Genes for Small Molecules
Set type: small molecule perturbation
Association: gene-small molecule associations by differential expression of gene following small molecule perturbation
Measurement: gene expression by L1000 assay

Increased expression (70):
1060P11.3, A2M, ACSL1, APOD, ASPN, BEX4, BHLHE41, C3, CAST, CD163, CFB, CHGB, CKAP4, CXADR, DCLK1, DDIT4, DDR1, DHCR24, DUSP1, EPB41L3, EPHX1, FAM13A, FARP1, GAGE3, GNAS,
GOLGA8B, H1-2, HLA-B, HMGCS1, IGFBP5, LDOC1, LEF1, LGALS3BP, LOC100272216, MAGEA12, MAGEA3, MAGEA4, MAGEA6, MAN2A1, MGP, MMP7, MNDA, MSMO1, NEFL, NEU1, NUPR1, PAM, PCP4, PCSK1, PEG10,
PRAME, QPCT, RAP1GAP, RGCC, RRAGD, SC5D, SERPINA1, SGK1, SLCO3A1, SPON2, ST6GALNAC5, STIMATE, THY1, TMEM158, TPP1, TRIM2, TXNIP, UCP2, VAMP1, ZNF91

Decreased expression (47):
AK4 ATP6V0E1 BIRC5 BST2 CA12 CCDC85B CCNA2 CDC20 CDCA4 CDK1 CHIC2 CLTB DLGAP5 EIF4B EIF5A F3 FABP5 FOLR1 GINS2 GPRC5A GRWD1 IFI27 JPT1 LAGE3 LYPLA1
MT1E MUC5AC NUCKS1 PDGFA PLK1 POLE2 RBP1 RPIA RPL27A RPS5 SIVA1 SMAD3 SRC SUV39H1 TEX10 TFAM TIPIN TSPAN3 UBE2C UGCG VRK1 YWHAE
